Organism: Homo sapiens
Source: Enrichr library RNAseq Automatic GEO Signatures Human
Set type: genes differentially expressed between conditions of a GEO RNA-seq study

Up-regulated or higher (250):
NFKB2, RAP2C, CD48, TRAF3IP2, FBXO6, LORICRIN, ADPGK, APOL3, CDC42EP2, PDPN, HIVEP1, TSFM, MLLT6, CRTC2, MMP14, PARP14, GRINA, APBA3, SAMD9, PNRC1, HERC6, SLAMF1, PLAT, BCL2L11, RAPGEF2,
RNF213, DTX2, TAP2, CHMP5, CSRNP2, IFIT1, SCN1B, MB21D2, WNT5A, CSF2RA, SCO2, NFKBIA, UBALD2, SOX5, ELOVL7, RHOH, EIF2AK2, EIF1B, IFIT5, TNFAIP6, ACVR1B, ADORA2A, PTPN2, CISH, OAS2,
TLR8, NFAT5, NEMP1, GRAMD1A, RELA, RSAD2, NCF1, IL10RA, XAF1, CH17-472G23.4, HEATR9, ISG15, CLDND1, INSIG2, CTSL, IFI6, PPP1R18, SNAI1, UPB1, LYN, ZC3H12A, PTAFR, USP11, IRF7, ADAR,
SAMD4B, IFI44L, CCL20, TGFA, CXCL3, PHF11, MX1, PLSCR1, OTUD1, AHR, HCG4P11, IL36G, NAMPTP1, WTAP, C1RL, FAM124A, STAT3, IFIT3, SESN2, SAMD9L, BTN2A1, RNF144B, RELB, ATG2A, ADAM19,
CSF2RB, GPANK1, AC009950.1, NAMPT, GCH1, ITGB8, ECSCR, TNIP3, SIK3, NLRP3, MX2, PARP10, FPR2, IDO1, N4BP1, IER5, CXCL8, TRGJP1, RNF19B, DIP2B, H1-0, FBXO39, PNPLA1, DNAJB4, IL1B,
IL2RA, ETS2, DDX59, CD80, SOCS3, RP11-8H2.1, LSS, SP110, LUM, HPS5, RP4-641G12.3, HAS1, PILRA, CEP135, CXCL1, LY6E, PPP3CC, CSF3, TNFAIP8, MMP1, IL4I1, DDX60, TMEM171, RALGAPA1P1, SMCR8,
PARP12, GTPBP2, PCNX1, PDE4A, TAP1, HES1, DDR1, C1QTNF1, CDKN2D, TRGC1, IRF9, SERPINB9, PDE4B, HELZ2, CCL8, SCARF1, BCORP1, VEGFA, CMPK2, IFI27, NFKBIB, PARP9, EREG, SPACA6, TLNRD1,
SRGN, BST2, DTX3L, IL1A, IFI44, CXCL2, CBX6, CASP4, GBP1, DENND5A, NCF1C, LAP3, EPSTI1, LPAR1, IER3, VRK2, PTGS2, NFKBIZ, NECTIN2, MCL1, TYMP, HS3ST3B1, DAXX, PLEKHA4, ARID4B,
CSRNP1, ZDHHC4P1, AL078584.1, GBP5, JAK3, RP11-12A2.1, IL6, SAV1, UGP2, SPRED3, PTGIR, MXD1, CD40, TBC1D17, SERPING1, GK, IFITM3, VEGFC, CXCL6, RBMXL1, LRRK2, C9orf72, SOCS1, USP18, FSD1L,
SPATC1, MT1L, UBE2D1, KLHL28, NCF1B, CMTR1, OAS3, CSF2, AF165138.7, DCUN1D3, LIMK2, NCR1, CREB5, PPP4R1L, MED13, MT1A, SAMD8, PSTPIP2, SHISA5, SMURF1, B4GALT1, EBI3, PLAGL2, CFB, BCL3

Down-regulated or lower (250):
STS, KCNC4, ANAPC15, GPD1L, SRPRB, BRI3BP, SNX5, DPEP2, LDHB, OSBPL3, IDH2, OAT, VAT1, UROS, TXNDC5, PLCB2, SLC25A43, CDK6, GPNMB, ITGA6, AHCY, EIF4EBP1, DOP1B, PFKFB2, ASB13,
SLC12A2, DNM3, IARS2, HEATR3, CYP51A1, ALDH5A1, GCLC, JMJD8, RPL14, KMT5A, NDUFV1, RPS8, CHID1, SLC37A2, DNAAF5, THRA, FRMD4B, SLC26A11, PRKAR2A, EEF1G, TMED3, MRPS15, TMC6, BACE1, KIAA0930,
EIF3K, TXNRD3, ATIC, SH3PXD2A, LSM4, RPS28, MRPL48, MBNL3, MICOS10, MXI1, NDUFB9, RNASET2, IER5L, PROC, FAM168B, TMT1A, CD22, ZNF652, SLC48A1, MMP2, LGR4, MRPS35, MICOS13, APEH, TSPAN15,
LDLRAD4, ZNF664, POLR2L, LRRC4, MGST2, PPP1R14B, TMEM147, TMEM223, DNMT3A, FIS1, GALM, ISOC2, LRRC75A, RPLP1, CAMKK1, PGP, MPI, ANKRD50, TPCN1, OPRL1, AGPS, PEPD, PYCARD, MXD4, PCYT2,
ZNF219, EEF1B2, THADA, RPS6KA2, PIEZO1, PDK3, ERMP1, ZNF703, APRT, FCN1, NDUFAF8, NACC2, ACOX2, SORD, ATP6V0E2, TBC1D2, RASA3, TMEM192, OSTC, ANP32A, SH3YL1, NDUFB2, SIGMAR1, YBX1, LRP3,
ABLIM3, SAMM50, TMEM130, CHPT1, ITPK1, FADS1, PAQR8, MRPL12, PWWP2B, FAIM2, RNF125, RP11-142C4.4, NLN, PTPN13, MTCH2, ECHDC1, MRPS34, ARL5A, PRKACB, ATP5MC2, CHST13, PHPT1, PPAN, LRRC20, DPY19L3,
NME1-NME2, MECR, ACACA, PHB1, RUSF1, HES6, APEX1, ADCK1, GTF3A, PLB1, PDIA6, DST, PER3, C3orf22, EEFSEC, DHCR24, ATP5F1D, PTPRM, RPL10A, DCLK2, SETD7, CALHM2, RPS3A, CD9, PEMT,
RPL3, GCSH, SLC22A5, PCCA, SUMF1, MTAP, CDR2, CHCHD10, GGCT, HADH, MLEC, FNTB, VWF, LRFN4, WDR11, ADISSP, GATM, HAGHL, EPAS1, SLC33A2, ALG8, SCD, DUSP23, ABCC4, EARS2,
TLE3, MACROD1, ZDHHC8, ME1, TMED10, DNPH1, GLCCI1, TECR, ZMAT3, RPL22, UQCRQ, RPL5, CARS2, GCSHP5, FAM53B, SLC17A9, EEF2K, APLN, RNF187, WIPF3, ADCK2, CDCA7L, SPATA12, MTARC1, LIPA,
AHNAK, PRELID3A, RPL21, UBASH3B, PHOSPHO1, ARMC10, TTC3, RPS18, CEBPA, STK39, PPT1, COL23A1, TEX2, RPLP0, MRPL34, MRPL23, AC255361.1, MAPRE2, AIFM1, APBB1IP, ATP5ME, TYSND1, SLC39A10, NUP210, MMAB

Set: Response Cd14-Derived Macrophages Lps GSE163165 1
Study: GSE163165
